Sirt3 (DataSet_11_297)
Mus musculus, KnockTF

Method: differential expression after knockdown or knockout of a transcription factor or cofactor; direction is not given

Most changed genes, in the source's order (500):
Syt10, Lactbl1, Prl3d1, Cyp2j12, Krtap13-1, Prok1, Gpr26, Popdc3, Tph1, Gad2, Muc2, Rph3a, Lrrc55, Fbxw15, Gstt4, Syndig1, Kcnj5, Adarb2, A630076J17Rik, Sox11, 5930438M14Rik, Gbp11, Dppa1, Gip, Cym,
Cyp2a22, Ido1, Serpina1c, Fbxw24, Gm12530, Clca1, Hcn1, Rerg, Cxcl11, Reg4, Gbp8, Cldn8, B230209E15Rik, Tmem40, Vsig4, Akr1c6, Cyp2b9, Trpm1, Slit1, Neb, Sftpd, Saa2, Spic, Dpys, Matn2,
Tph2, Gm10637, Csrp3, Cyp2a12, 5730435O14Rik, Cyp7a1, Nkx6-2, Trim58, Cyp2c50, 5730403I07Rik, Gm11468, Tmem132e, Cyp2b13, Ces3a, Nlrp9b, Sntg2, Lrtm1, Plcz1, Saa4, Cyp2c69, Fmo1, 4921525O09Rik, Pon1, Grm4, Ido2,
Cyp2c70, Mcpt2, Cyp2c38, Myo3a, Cyp3a11, Grem2, Tmem47, Gfra3, Apoa5, Cyp3a44, Slco1b2, Tmem207, Lhfpl1, Thsd7b, Cyp3a16, Agxt, Kirrel3, Hhipl1, Popdc1, Cpn2, Mab21l1, Apoa1, A1bg, Apoc4, Ahsg,
Cyp2c29, Fgb, Cbln1os, Wdr86, Cyp2f2, Apoc3, Nrk, Atoh1, Alyreffm1, Apol11a, Tfap2b, Kng1, Hpx, Ftcd, Morc1, Ces1c, F12, Cyp2c40, Apoh, Hrk, Guca2a, Aqp6, Mup9, Cyp2c39, Slc10a1,
Bcat1, Fgg, Saa1, Slco1a1, Crispld2, Gm15217, Ctsg, Rdh1, Sim2, Slc22a22, Tpsg1, Hao1, Bhmt, Kcnk10, Cyp2c54, Ces5a, Cyp3a41b, Hcrtr2, Serpina3m, Alb, Gldn, Hamp, Sult3a1, Pou3f3, 5730420D15Rik,
Cyp3a41a, Orm1, F11, Ca5a, Inhbe, Rergl, Spata32, Fga, Cyp1a2, Serpinc1, Asgr2, Mug1, Ces3b, Serpina12, Hrg, Slc22a30, Serpina1a, Efcab5, Plg, Sct, Lrrc38, Mup3, Ngfr, Slc27a5, Cyp2d9,
Dusp13, Csn1s2b, Cyp2c67, St6gal2, Chrne, Klrb1, Ccl1, Fpr2, Nepn, 4930565D16Rik, A230028O05Rik, F9, Baat, Uroc1, Rdh7, Wnt3, Apob, Apol10a, Ptk6, Serpina3k, Ces2a, Cyp2a4, Asgr1, Sult2a2, C9,
Krt20, Slc39a2, Lhb, Gltpd2, Teshl, Slc22a6, Tmem174, Sycp2, Slc22a13, Hsd3b3, Ugt2b1, Clec4f, Mbl2, Grp, Cyp2c37, Agmat, Hal, F10, Masp2, Bbox1, Chodl, Fmo3, Lonrf3, Cish, Apon,
Ces1b, Bsnd, Slc22a12, Hpd, Mctp1, Cyp3a25, Slco1a4, D830026I12Rik, Oxgr1, Necab3, Gsdmcl-ps, Htr2a, Mir34b, Pmfbp1, Lypd2, Gm14827, Trp53tg5, Trpv5, Tmem179, Hsd17b6, Gzma, Col22a1, Srbd1, Rprml, Sgca,
2610203C22Rik, Colec10, Enpp2, Gbp10, Pappa, Wnt7a, Slc22a19, Folr2, Dppa3, Doc2a, Dok6, Pzp2, Akr1c18, Tmprss15, Azgp1, Cyp2e1, Hp, Reg3g, Gm20751, Il17c, Pcdh11x, Pde11a, Slc6a1, A530064D06Rik, Loxhd1,
Cd209g, Mup17, Slc16a14, Tmem52b, Klhl34, Gdpd2, Tpsab1, Duoxa2, Chrna7, Duox2, Aqp2, Serpina1b, Gm19510, Cyp2a5, Cplx3, Apoa2, Angptl3, Slc22a26, Apoa4, Umod, Tdrd5, Slc9a4, F7, Serpinf2, Cyp2c68,
Tfr2, Capn13, Itih3, Kcnk9, Serpina11, Unc13c, Ugt2b37, Emx2, Ca8, Afp, Onecut3, Gpc6, Gm833, Sult2a1, Trnp1, Esr1, Cpxm2, Mc5r, Ca5b, Socs2, Gsdma, Acsm2, Gkn3, Clec4d, B230119M05Rik,
Slc34a1, Apom, Ccdc74a, Pla2g12b, Lrp2, Mep1a, Clec2h, Snora47, Cdh18, Asmt, Cyp2j11, Calcoco2, Sp8, Cyp2d40, Slc5a4b, Amelx, Mir9-2hg, Xlr5b, Rmst, Pla2g10, Gpr37, Chst13, Cpa4, Pate2, Mir23a,
Btn2a2, 1600010M07Rik, Nrsn2, Mylk4, Defb29, Mir378b, Kcna7, A4gnt, Foxi1, Myom2, Snord43, Myl1, Kcne5, Prm1, Cck, Foxn1, Kcnj16, Slc17a2, Aqp9, Slc22a8, Myl7, Gsta2, Ms4a18, Hsd17b14, Kap,
Adh4, Sptssb, Camp, Gulo, B3galnt1, Rasd2, Fut9, A830018L16Rik, Akap3, Dlgap2, Slc5a2, Otc, B3galt1, Klk1b11, Gpr152, Fcnb, Tceal6, Gm4952, Miox, Alox15, Acnat2, Clec4b1, Mbl1, Slc14a2, 2010003K11Rik,
Kcna1, Npffr2, Slc51b, Pgc, Rasl11b, 1700016L21Rik, Fcer1a, Btnl6, Ccl20, Eddm3b, Gm4791, Sgcz, Slc5a12, 5330439B14Rik, Reg3b, Serpina3i, AI593442, Lsmem1, Cntn3, 9430069I07Rik, Sypl2, Bglap3, Cripto, Ceacam20, Vmn1r53,
Gm10804, Inhbc, Ms4a10, Gm3383, 4930546K05Rik, Baalc, AI314278, 2310001K24Rik, Il2, Sox21, Caln1, Hoxc8, Gm53, Trf, Ceacam19, Mettl21c, Foxe1, Lhx3, R3hdml, 2700089I24Rik, Tssk2, Cnpy1, Gm6249, Znrf4, Hoxa10,
Ankrd7, Ms4a3, Gsdmc4, Slc6a14, Sp9, Gm14858, Nr2e3, E530001F21Rik, Syt8, Ifnb1, Ccdc175, Cldn14, Gm4566, H2-M10.2, Serpinb9b, 4930455C13Rik, Acat3, 8430426J06Rik, Adh6a, Cd209f, Serpina1f, Tnfrsf11b, Cfd, Serpinb5, Rarres1,
Apoc1, Tff3, Lypd8, Cps1, Akr1d1, Slc30a10, Ren1, Isx, Gzmb, Abcc6, Paqr5, Kif6, Nkain1, Clcnka, Tmem236, Jakmip3, Nphs2, Snhg11, Kcnj1, Penk, Slc6a18, Trpc4, Pros1, Igfbp2, Mapk4
